Organism: Homo sapiens
Source: Enrichr library Sciplex Drug Perturbation Signatures 2025
Set type: genes differentially expressed after treatment with a drug or compound
Resource: https://jaspar.elixir.no/

Up-regulated or higher (498):
HIF1A, MRTFA, TBC1D14, PTMS, ALDH1A1, PDE7B, ZC3H13, USP8, IGFBP4, TRAM1, GOLM2, SLC1A5, TAF2, ABTB3, PHAX, TXNDC11, SMIM44, ACSL3, CLDN2, PRG2, TUFM, HM13, ARFGEF1, NFATC3, AKR1B1,
FUS, MBNL1, XRCC3, NOVA1, PBK, MYCBP2, ACSL4, EHBP1L1, TMEM181, ARHGAP29, KIF13B, PSMF1, COX8A, RASA2, INCENP, SCN9A, CALU, AKR1B10, NONO, SLC22A23, WDR33, PRAG1, MED27, CEP126, TPD52,
FOCAD, UBE2G2, IL6ST, PCSK5, TUT7, HMGCS1, TGFB1, ALDH3A1, MAP4K4, RBM15, NR2F6, BRCA1, RPL37A, SHKBP1, CYRIB, LARGE1, KIAA1549, PSME4, UQCR11, DNAJC5, NCOR2, ZMIZ1, ST3GAL1, ENAH, ZNF609,
MRPS34, CDC27, ABHD12, HSP90AB1, CHLSN, HS1BP3, CMC1, TCF12, PTDSS2, ZNF346, TMEM178B, ANXA4, RPUSD1, COX7A2, AREG, TLN1, CHD3, NQO1, GPBP1L1, CTBP2, TAOK3, PPP1R12A, FBLIM1, ARPC5, SLC7A5,
LMTK2, RGS20, PDZD8, ARGLU1, ZNF644, HNRNPUL1, NFIB, PLEKHA6, TNPO3, CSNK1D, RASSF3, TAX1BP1, AP2S1, MRPL30, GART, ZFAND3, PCM1, TM9SF4, LRP11, NAA15, SRGAP1, XPNPEP3, LIMS1, SMAD3, AKR1C2,
ATXN2L, CLSPN, CALD1, BCAS3, CLIC1, KLHL12, RNF13, FTL, KIF21A, PPP1CA, FOXO1, HERC4, RRBP1, PPARG, EIF4G1, GON4L, CEMIP2, FOXRED2, USP39, KLF5, ZNFX1, ZBTB44, IGF1R, HSP90AA1, CDK5RAP2,
POLD4, IRAK1, FAM222B, PSMD14, DPY19L1, SH2D4A, AP2A1, SEC31A, PBX1, NUCKS1, ACTR2, ARHGAP24, STIL, S100A10, QSER1, MAGI3, MARF1, UBAP2L, PLEKHA7, RPS23, ZNRF3, KRT18, TOM1L2, CACUL1, POLR2L,
ABHD3, PLCH1, TGOLN2, RAI14, PABPC1, TNRC18, FUBP1, LARP4B, KCTD1, SYNE2, SHROOM3, SMAD6, CDK12, SRPK2, MELTF, TOB1, DNM2, APIP, SIK3, CDC42BPA, SNX7, RBFOX3, TNFAIP2, PMEPA1, STAG2,
SPTBN1, CTCF, SHLD2, ZBED4, CLASP1, EIF3A, JUP, NFAT5, IGF2R, TNS4, ENO1, COLGALT1, PPP2R2C, SRGN, PSMC3, RPLP0, ASAP1, UBE2R2, CTBP1, AGR2, MKI67, ZKSCAN1, SYPL1, MGAT5, PMS1,
OPHN1, ENOSF1, RBM47, CDIN1, EXTL3, CEACAM6, TFAP2A, XRCC2, HELLS, TMEM65, ACADVL, PRPF40A, RPL12, GPS1, TBC1D5, STAU1, UBE2G1, SEM1, PTRH2, CLU, LANCL1, GPX2, PGRMC2, RNF130, RPS6KB1,
THRAP3, MDC1, KLHL4, NFATC2IP, FLII, NDUFS1, KPNA6, ELMO1, ALMS1, ELOVL5, NCAPG2, EBF1, KHDC4, KRT8, KMT2C, UGDH, RTN4, PLCE1, CYP24A1, PUM3, TM4SF18, UNC93B1, RBFOX2, ATP2B1, DIS3L,
SMC6, ASXL2, SAMD12, NAPSA, SEC61A1, PIK3C2A, UBA2, LRRFIP1, CD24, AGO2, CREG1, ZMYND11, DIAPH2, SSR1, PSMD1, VASP, VPS13A, RBBP8, CALR, TTLL10, CD151, RAPGEF1, RTN3, TFRC, NDUFAF8,
ARPC3, ANP32B, ARPC4-TTLL3, TRIP12, BORCS5, FRMD5, DIP2B, TPD52L1, ZC3H8, TAOK1, PDIA6, MTCL1, DCAF10, ZNF43, PTPRM, IER3, ITGB5, MLEC, PRKCI, UBTF, PRKAR2A, EVI5, SLC6A6, MED13L, RTTN,
SMG6, BCAS1, HNRNPU, LPP, WASHC4, FANCI, SATB2, SMG5, NOP56, CLPTM1, EGFR, UPF2, KDM2A, CYFIP1, ZC3H7A, FAM13B, MECP2, PALLD, MYL6, NRCAM, ABCC1, RPL15, PHGDH, TSG101, RBBP6,
NUDC, FBXW11, GAPDH, TP53BP1, DIP2A, GPAT4, NRDC, THOC2, DNM1L, PRKCA, EXOC6B, WWTR1, R3HDM1, YIF1B, KIF1B, ACAP2, MMS22L, FADS2, HDLBP, FBXW7, MLLT3, UBL4A, ANXA2, WNT7B, DSTN,
POLG2, USP9X, HJURP, TEAD1, TMSB10, DDX42, LCMT1, NUDT19, MUSK, PRKX, NLN, SLC1A4, RPL29, MSH2, STXBP5, ROCK2, BRD2, FBXO46, ADAM10, MIER1, SNRPD2, RRM2B, ADCY8, AKR1C3, FUCA2,
PLEKHB2, FAU, ZNF75A, IGF2BP1, FARP2, POLE2, DDX3X, NR2F2, ECPAS, FILIP1, TIMP1, EGLN1, TRAPPC12, PDE8A, DYNC1LI2, DZIP1, PKN1, ATOX1, NADSYN1, RRN3, YWHAE, MAP2K1, VTI1A, ZNF629, CD81,
TLE1, GAREM1, SLC19A1, RNF10, RBSN, DCBLD2, RANBP10, AKR1C1, PYGB, INTS6, FYCO1, CSTF3, LNX1, ALDH9A1, ZBTB35, ATP6V0A1, UBE2K, VDAC2, ARRB1, MGST1, TAF1D, SIPA1L2, CHORDC1, CTNNB1, TMTC2,
ETV6, POMGNT1, ITSN2, LMNB2, HSPH1, MTBP, AK1, MEIS2, LDAH, THSD4, ANXA1, SRP72, PIAS1, GAK, TMED8, RAP1A, CUX1, NDC1, WBP11, GALK2, RALGPS2, PGRMC1, CAPRIN1, SDK2, UVRAG,
STX1A, AFTPH, ELF3, STK24, CHD6, COMMD1, NTRK3, UBE4A, PTGES2, IGF2BP3, YWHAZ, PLPP2, TRIP11, AHNAK2, AFDN, BCL2L1, SETD2, STRN3, SH3D19, TUBB, AP3D1, RAD51B, LARP4

Down-regulated or lower (500):
KDM6A, SMG7, PHF3, PIR, NRP1, GLS2, GPATCH2, SLC12A2, PTPRA, ILRUN, OGA, ACBD6, ERRFI1, XRN2, SLC22A3, ASCC3, MAP3K20, DIS3L2, PHC3, MTCH2, DUSP4, TMBIM6, CNST, UBAP2, GSR,
ST3GAL3, TENT2, NNMT, CFLAR, USP33, RPL35, EML4, PIKFYVE, RAB3GAP2, MANBA, DGKH, SLC2A13, FTO, PTGR1, MTUS1, SANBR, UACA, ETFA, MED29, CACNA1D, EIF2AK4, HGSNAT, UNK, RPL30, AKAP12,
SPRED1, RNASE3, SYAP1, LIMCH1, TACC2, KRT81, TNS3, GDNF, ZNF280D, KIF13A, DST, GIT2, KLF13, FGA, LMNA, RPL14, TMEM87A, VWA8, GLB1, USP32, PRELID1, MTA3, EIF5B, SEC14L1, CLYBL,
ZNF33A, SNX1, ACYP2, CAPNS1, ARF1, RFX2, ITGB4, EPHA6, PCNX2, HIBCH, SYNCRIP, AXL, SFSWAP, LIPH, UBE2E2, RARS1, ZNF438, GOLPH3, CPEB4, CSGALNACT1, MKLN1, PAPPA, PATJ, ZNF235, SGPP1,
PTMA, LGR4, FNDC3B, ABCC3, PGAP1, SFXN5, EXOC4, CHMP1A, CRADD, NBEAL1, PPM1D, CADM2, NFX1, ABTB2, RBM6, MRPL13, PLEC, NFE2L2, HSPA9, DOCK1, QRICH1, EXT1, TAF15, CRIM1, MAP1B,
DENND4A, RPL27, PLEKHH2, STK39, TM4SF20, GNA12, CCDC91, RHPN2, FOXK1, HERC1, TMTC3, RPL18, PRKCSH, C2CD5, PLEKHA5, FOXJ3, SAMD4B, EPB41L1, TATDN1, PRDX1, RIC8B, ATP9A, PACS1, SETX, ARFGEF2,
DCP1A, PRKDC, STX8, BLVRB, NUP98, FHIT, NSMCE2, YAP1, PHF12, ARHGEF11, ATOSA, NPAS2, PDS5A, EHBP1, NEDD1, GABARAPL1, RPS16, PTPRF, CDC42BPB, CLTC, TRIM14, NF1, IQCB1, VPS13B, PRTG,
SNX8, SESTD1, CEP290, ADD3, PPP6R2, CEP112, ECHDC1, BSG, HERC2, CAP1, STAMBP, HADHA, PIK3C2B, YME1L1, POU2F1, HSPG2, HOMER2, CDK19, RPL28, PAPSS2, MICU1, ATP2A2, SLK, GRAMD1A, PRKCE,
PCSK6, PPP4R3B, IFT74, MAPK9, AGAP1, KLHL23, ARIH1, FBXO17, ZBTB20, CHD9, CCNI, ATRN, PKM, LPAR1, TXNRD1, SEC11A, VCAN, CNTNAP3B, ARHGAP21, SLTM, PRKD2, KANSL2, CAMK1D, SCD, SLC7A11,
MYO10, COP1, SLC25A13, ARB2A, CRLF3, SOS1, IBTK, MCL1, WWC1, BAG1, ZSWIM6, PDPR, GFOD2, PTPN12, EPS8, PPP4R3A, LSM14A, TP63, CAMSAP2, PHF21A, PLCB1, SMC1A, HNRNPC, MIA3, PDE3A,
DAPK1, MDM2, GPC6, TMEM44, TNRC6B, RNF149, BICC1, ANKIB1, NRG1, SSH2, ATIC, MUC5AC, SUCLG2, FOXP1, ASXL1, RBM26, APTX, SLC45A4, HSPA5, HP1BP3, TRIM28, NKAIN3, R3HDM2, RUSC2, COL5A2,
FOXK2, NEBL, SBNO1, THSD7A, SIPA1L3, FN1, ATG7, PRPF8, FLNA, NPLOC4, RPL6, MYH10, RPL37, HIPK3, JMJD1C, EMP2, VGLL4, MED14, ANKRD28, KANK1, TANK, CNPY2, PCDH9, SRBD1, CERS6,
PPHLN1, PPP4R1, ANKFY1, KIF11, RIN3, SLC23A1, RBM39, BAZ2B, FLVCR1, LPGAT1, FXR1, SERINC3, RPL23, HECTD1, GPATCH8, GRAMD1B, DNAAF9, BIRC6, CAMK2D, CLASP2, EIF2AK2, SHANK2, RPL32, CNOT1, DYNC1H1,
NR6A1, GTF2I, TFPI, TNFRSF10B, WWP1, MTHFD1L, PARD3B, COL4A5, TET3, LRIF1, MORF4L2, RERE, ITCH, CCDC57, MAML3, IGF2BP2, CCNY, PSMD5, MYOF, ANTXR1, LRRC28, ATP1B3, RPL7A, ZNF638, BMPR1B,
YWHAQ, MRPL41, ZC3HAV1, UGGT1, FA2H, GK5, LDLRAD4, RBMS1, SPAG9, SMAD2, GLG1, KCNN4, ADAM17, PLCB4, ETNK1, PDE4D, CD46, LOC112694756, LRRK2, ZSWIM7, NR2C2, PER2, TTC28, RSF1, RAPH1,
EAPP, MACF1, IGFBP3, CHPT1, LARS2, DCLK2, LRRC23, RBPMS, NEDD4, SPTLC2, WDR35, RHEB, CDKL5, SBF2, SQSTM1, PSD3, RPS11, OSBPL8, BABAM2, RNF145, XPO1, RABEP1, WASHC5, HECW1, BAIAP2L1,
ATP5MC2, DENND5B, TTC19, MARCHF7, EIF2AK1, RPS6KA3, PTGES3, RAP1GAP2, RNASE1, BAZ1B, DDX54, TMC5, DHTKD1, PMM2, HSP90B1, CNTN1, MYO1B, RDX, GOLPH3L, UBE3A, AHI1, ARMH3, TBC1D8, MBOAT7, PPM1G,
NAP1L1, SUFU, UBXN7, RASEF, ITFG2, ARHGAP26, LRP1B, NOLC1, AVL9, PAN3, MCU, KTN1, SMG1, RSRC1, NBEA, B4GALT5, SMURF1, SMARCC1, GTF2A2, TRIM37, UBN1, SLC3A2, PKP4, TRUB2, DYNC2I1,
NSD2, EHMT1, ANKRD44, TBL1XR1, TOX2, GMDS, NLK, TMOD3, EVA1C, NEMP1, NCOA1, SGMS1, FGB, COBL, MGLL, EIF2S1, ASPH, TBC1D2, TRPM7, AARS1, PHLDB2, WDR20, CLASRP, PCCA, PDE10A,
RALGAPB, ARHGAP12, RPS7, ZMYM2, CHD1, PRNP, DDX17, RBM14-RBM4, COL4A6, ITGA2, SNX6, FBXO11, CMIP, TJP1, PSMA4, ZNF518A, ATXN1, ADGRG6, N4BP2L2, AHNAK, ZNF148, PLS1, KYNU, PPP1R9A, AKAP9

Gene set: A549 GLESATINIB(MGCD265) 10NM 24H
